# raloxifene

Organism: Homo sapiens
Source: DSigDB
Evidence: expression signature from Connectivity Map microarrays

Down in HL60 cells (160):
PRPF31, BCAT1, SSBP1, ZBED4, UBE3B, TXLNG, SMARCA2, TGIF2, CLIC4, RBM8A, NR1D2, AFG2B, SLC25A11, LRIG2, UTRN, TARS2, PITRM1, CR1, CRCP, GLUL, SENP3-EIF4A1, HGF, CTSL, TAP2, SCD,
VDAC3, ARL17A, TRAJ17, RAB3GAP1, UTP20, DHX9, SNORD115-7, SLC29A1, SASH1, TFAM, DTNA, RNF144A, WDR48, SCAMP1, MIR612, ABHD17B, SOS2, HOXA10, CFLAR, NXT2, DPY19L2P2, TRAV20, RAD51D, AKAP11, G3BP2,
LOC100996709, PRR5, ACOX3, WNT10B, PPCDC, PRKX, TCF3, MAT2A, RRP7A, LYST, ING4, CLEC11A, TRAC, DBT, PRKY, BMAL2, LIG4, SSX2IP, UBE2G2, TFEC, CMTR1, SETD4, DDX28, HTT, QTRT1,
PON2, MRPS12, NR3C1, SNURF, PRKAR2B, NEAT1, INTS9, MAPK14, PWARSN, ALDH5A1, XPO7, SLC25A37, ASMTL, TSN, NAA40, RRP7BP, ARFGEF1, GNS, UTP18, SIVA1, ZNF74, GLE1, METTL3, SLC25A4, CBFB,
ATP13A3, IKBKB, URGCP, LPIN2, CCNE2, NT5DC3, ARL17B, MTCL2, MACROH2A1, DHODH, GRK2, SNORD115-13, RNF41, RHOT2, WWC1, NUP160, SOCS5, FARS2, BRCA2, ELK4, IL2RG, CD48, GTF2I, PDE3B, LOC100294341,
TERT, PAFAH1B1, TRMT2B, PATZ1, ZNF24, SENP3, CASP2, SNRPN, PGAP2, SNORD116-28, RDX, DDX3X, EXPH5, ZNF696, NFRKB, RHBDD3, BRWD1, ZCCHC4, NDRG2, GUF1, EML4, KDM7A, MLLT10, TOR1AIP1, GTPBP6,
PPFIA1, SNORD115-26, CHMP1A, INHBA, GNL3L, BLVRA, SNORD107, CCR2, UBXN7, TNFRSF10B

Up in HL60 cells (371):
H2BC6, SP100, GAGE2D, APOH, SCN2B, IL3, KIF1C, CORT, ZC3H7B, HMGB1P17, PDX1, PAX8, KCNG1, ZNF440, NF2, AFDN, ALDOB, NCALD, RGS12, C8A, NLGN1, PGM3, PDE12, ATXN3L, XCL1,
ADRA1D, CALML3, LARGE1, ALPI, PDE4DIP, PADI4, TLX2, DCAKD, DNAJB5, ZNF334, COL6A1, HABP4, DNAJC28, SLC6A1, EMX1, SIX3, GAGE4, SOX5P1, OCLN, IGHA1, ATP2B2, GNRH1, ERVK3-2, GAGE2E, LILRP2,
CYP4A22, PDE7B, FGFR2, COL4A3, DUX4, MERTK, H3C1, MORC1, SCAND2P, PTPRA, RNASE1, GAGE12H, NRXN3, OSBPL10, SLC35E3, GAGE12E, GBP1, PHF2, IL2, CYP2U1, GAGE2A, H3C8, SLC22A8, CLDN3, HAPLN1,
DUX4L3, PDLIM5, SPRR2B, LILRB2, H2BC10, DMP1, ITGA3, CDH8, MAB21L2, ZNF43, ARHGEF10, OAS1, MYH7, ANK2, KHDRBS2, PBX2, RBBP4P4, LMF1, THPO, ANKRD40CL, CEACAM7, SEPTIN5, NRP2, NAG18, SNORD102,
SCT, TIGD6, HPR, TOP6BL, LZTS1, GAGE12C, SPATA1, NHERF2, POU3F3, HOXB8, JUP, ALDOAP2, DDX6, SPANXB1, SYT5, TRO, SNAPC5, GAGE12F, ENTPD5, SEMA6A, IL1RN, PRB1, ERG28, SPAG8, HMGB3P30,
RALGPS1, TF, NACA2, RAB27B, CC2D1A, NRP1, FRMD4B, ZNF81, FLT3LG, UTP14A, GTPBP4, COPG2IT1, GRIA3, CACNB4, CDH6, CD28, SNORA27, SETD2, PPP2R3A, PRB4, CYP3A43, MAP9, RPL21P28, GAGE1, TANK,
H3C3, SMARCA1, VNN1, AKAP5, ADIRF, AGT, DLG2, NPAS1, NTRK1, KLF12, PRB3, MAF, SERINC2, SPSB1, TACR1, ZNF749, TIMM17A, GAGE12I, SPATA31C2, SEC24D, SMARCE1P2, ADGRE3, ADAM22, IGHV3-23, DUX4L8,
KCNQ1OT1, SLC11A1, SIX1, GABBR2, ZNF711, H2BC8, SPTLC3, PLCE1, SMR3A, NOL3, XCL2, SSX1, EEA1, LOC101060181, PDE6C, RPL21, SGCD, LAMB1, GAGE3, MYH6, PRMT2, FABP7, HTR7P1, DSPP, GAGE2B,
KCNMA1, PKD2L2, DLX4, IGHV4-31, KCND3, H3C2, CDHR5, MSMB, GTF2A1, CFTR, WIZ, H3C4, SIGLEC8, CD24, PDPN, LOC100996761, TFAP2B, NRG1, MMP16, FHL1, UBE2D1, JPH3, AZGP1, H2BC7, MYH4,
DUX4L7, GAGE12J, FST, RHO, AKAP17A, DNAJB9, CD6, ITGB3, IGHG1, DCBLD2, PTGER3, CPN2, NCOR2, TAPT1, PTN, DUX4L2, APOB, MLLT10P1, H3C11, PLCB1, DUX4L5, TTC12, RUFY3, GAGE2C, LOC100506282,
TAF13, TJP3, ANG, H2BC4, GAGE12G, LOC653513, MRE11, GUCA2A, KRT8P12, MUC5AC, LOC57399, LINC01963, LIMD1, MAGI2, LOC100996724, ASAH1, SPRR1A, SAGE1, SLC4A7, HOXC13, SERPINB13, MEP1B, RBPMS, KYNU, ADAMTS2,
GTPBP1, CALD1, RGS4, RNF6, ST14, DDC, PBRM1, ADAM3A, SOX2, IGHM, IL7, PMS2P4, ZNF44, OMD, DUX3, KCNB2, NEUROG2, NKX2-1, PLXDC1, SMURF1, TSSK2, PBOV1, GAGE5, SPANXC, ADGRF5,
ZNF385D, CDKL2, KRT8P17, ZNF415, SEPT5-GP1BB, ADRA1A, H3C12, XYLB, DLX6, ADCY8, H1-5, HDLBP, GP1BB, HOXD10, MUC5B, BRAP, DLGAP1, ADAM28, GAGE12D, NEUROG1, GRM8, GAGE6, PDAP1, TFAP2A, BRDT,
H2AC17, FOXA2, EBF2, POLH, FGF8, H3C10, BMP8A, TNP2, IL37, MAP1A, PITPNM3, HAMP, MTMR3, MIR622, ATRNL1, ABO, ONECUT2, ZNF155, GAGE8, PPP1R3A, AAK1, ALDH6A1, H3C6, KRT17, MBNL1,
HOXD13, BCL2L1, DKK3, CAVIN3, PDLIM3, ATP6AP2, TRPC7, CEACAM1, TSPY1, IFT74, H3C7, GAGE7, DUX4L6, GRM4, SPANXD, TESPA1, LRTM1, TCAF1, ANKRD6, DNAJB12, DUX4L4

Down in MCF7 cells (13):
GREB1, RASGRP1, STC2, FOXC1, CXCL12, MYBL1, GJA1, NPY1R, PDZK1, RET, IL17RB, THBS1, EGR3

Up in MCF7 cells (11):
- SQLE (squalene epoxidase)
- MT1H (metallothionein 1H)
- MT1F (metallothionein 1F)
- LPIN1 (lipin 1)
- MT1X (metallothionein 1X)
- INSIG1 (insulin induced gene 1)
- DDIT4 (DNA damage inducible transcript 4)
- BTG2 (BTG anti-proliferation factor 2)
- MT2A (metallothionein 2A)
- CCNG2 (cyclin G2)
- MVD (mevalonate diphosphate decarboxylase)

Down in PC3 cells (1):
CYP1B1

Up in PC3 cells (7):
LDLR, MT1X, LPIN1, HERPUD1, SQLE, HMOX1, INSIG1

Down in ssMCF7 cells (3):
GREB1, RASGRP1, ZNF652

Up in ssMCF7 cells (2):
SUCLG2, CCNG2
